Organism: Homo sapiens
Source: CM4AI KOLF21J CRISPRi Gene Perturbation Atlas, Harmonizome

Up-regulated genes (277):
APOBEC3A, NIPSNAP3B, NET1, DNASE1L3, SCIN, PRKAA2, PLA2G10, SUPT20HL1, PHETA2, CFAP161, LANCL3, CACNA1G, RFPL2, GDF9, MYH2, NT5E, SPINK9, NKD2, SMIM38, SPMAP2L, BNC1, SYTL4, HSD17B2, ADAMTSL5, BTG4,
PCDHGB7, EPHB3, ASPHD2, HDAC3, RBM27, RGPD3, NKAPL, TDRD3, CHRNA10, SERPINB2, PDE7B, GRAMD2A, LYPD5, PCDHGA3, SPATA9, C1QL2, UGT2B4, PDCD1, PRB4, NDUFS5, GJC2, QRFPR, TMEM151A, TTC16, CAPN3,
TMEM158, JAML, SGK2, ZNF225, GOLGA8N, ZNF837, NUDT21, CXCL14, RPL34, SDC2, TLCD3B, UGT2B11, SPDYE2B, S100G, TNFRSF11B, KRABD1, BIN2, POTEI, CLEC18B, EBI3, OR2B11, GOLGA7B, PNMA6F, ERVV-1, FAM167A,
OR2F1, MYF5, RGCC, CWC15, WDR64, AKAIN1, TPH1, CD83, MARCHF9, C11orf42, GNLY, AGBL1, GYPB, GFI1, SLC22A13, NDP, SLC22A6, EGR2, PABPC1L2A, VSTM2A, TMEM179, ADAMTS18, CTSF, IL33, CIMIP4,
NUTM2A, MAJIN, NAPSA, CCL25, SPDYC, STAC2, EBF3, SPDYE10, LGALS7B, EME1, RAPGEFL1, MYPN, OR52E5, TMPPE, CMTM5, C11orf91, MIER1, FAM221B, SDC4, MUSTN1, BLNK, LRATD1, FXYD4, SMIM36, ADGRG7,
ARSH, WAS, LEKR1, GASK1B, GABRQ, CFAP61, SBSN, TNFRSF13B, RNASE4, ERO1A, KCND3, ANXA10, TMEM213, PLEKHG7, ELAVL4, CEP295NL, TUBA3D, CRHR2, CCNI2, INHBC, RASSF10, TP53I13, MUC22, MYMK, CAMKV,
ANKRD53, TMEM120B, ITGA2, TMEM115, RNF222, GNGT2, CACNA1S, SGMS2, CSPP1, PTMA, TTC22, LY6G6C, UBE2S, THADA, MIEF1, HES7, KCNMB1, HLA-DQA1, SLC44A4, PTP4A2, ARHGAP20, SHROOM4, TMEM86A, CHL1, AMY2A,
C2, LHX1, ALOXE3, C2CD4D, C13orf46, LIME1, LYPD1, UCP3, SLC22A31, IL40, NXNL1, CITED1, ADAMTS7, SPRN, MIOX, SDHAF4, PRR20G, NFKBIE, ADGRD1, CRYBB2, AJM1, ACTL10, PSMA5, GALP, EHF,
FAM133A, CDYL2, PPID, CCDC27, SLC16A1, ENTPD4, TGM6, BRICD5, PATE2, KY, SLC2A5, CHRNA1, KCNJ10, C9orf57, C8orf90, GALR3, FBLL1, MMADHC, ZAR1, HOXA10, EREG, TP63, TNFSF13, H4C13, DNMT1,
TAF12, PAPOLB, GBP6, CBLN3, CXCR4, GSDMA, MMD2, SPAM1, MAPK8IP2, LRRC70, MAOB, NLK, NACAD, ZNF692, TSSK3, TDRD6, SRD5A2, ADGRG3, MFAP5, DNAH8, MTERF3, KDM2B, PCDHA2, NR5A1, FAM13C,
SPAG6, RHOJ, SULT1A4, HTR1B, OR2AT4, NRAP, LRRK2, CCN5, AHCYL1, ASMT, UNC93A, PCDHB6, G6PC1, ENDOD1, TTPA, AHSA1, PITX2, KLRD1, SNPH, CZIB, KDM4B, NRG2, EXTL1, CYBB, STRN3,
LMNA, TBX20

Silenced gene: CCNA1
